Set: GSE77108 0 V 1 SAHA HUMAN
Species: Homo sapiens
Database: Enrichr library RummaGEO DrugPerturbations 2025
Study: GSE77108
Set type: genes differentially expressed after treatment with a drug or compound
Resource: https://rummageo.com/

Up-regulated or higher (1477):
AAGAB AASDHPPT ABCA2 ABCA3 ABCA8 ABCB7 ABCC1 ABCC10 ABCD3 ABCE1 ABHD10 ABI2 ABL1 ABLIM3 ABR ACAA2 ACAD10 ACAD9 ACADM ACBD5 ACBD7 ACCS ACKR4 ACLY ACO1
ACOT9 ACP6 ACTL6A ACTN1 ACTR10 ACVR1B ADAM19 ADAM23 ADAM9 ADARB1 ADAT1 ADCY9 ADD1 ADGRA3 ADGRG6 ADH5 ADSS2 AEBP2 AFAP1 AGAP1 AGK AGO4 AGPAT3 AGPAT4 AGPAT5
AGTPBP1 AHCYL2 AHRR AK5 AK9 AKAP1 AKAP7 AKR1B10 AKTIP ALAD ALDH18A1 ALDH1A1 ALDH1A3 ALDH1B1 ALDH7A1 ALG6 ALG9 ALPK1 ALS2CL AMN1 ANAPC4 ANGEL1 ANK3 ANKRD1 ANKRD13C
ANKRD33B ANKRD44 ANKS1A ANTXR1 AP1S2 AP2B1 AP3M1 AP3S1 APBB2 APEH APH1B APOBEC3B APOBEC3C AQP7 AQP7B ARAP3 ARB2A AREL1 ARF3 ARHGAP10 ARHGAP18 ARHGAP19 ARHGAP24 ARHGEF11 ARHGEF28
ARHGEF7 ARL15 ARLN ARMC8 ARMC9 ARMCX5 ARMH3 ARPIN-AP3S2 ARSD ARSJ ART4 ASAH1 ASB1 ASCC1 ASH2L ASXL1 ATAD2B ATG7 ATIC ATL1 ATP5F1A ATP5F1C ATP5PB ATP6V0A1 ATP6V1E2
ATP7B ATPAF1 ATXN10 ATXN7L3B AUH AURKA AXL B3GALNT1 BAHCC1 BAK1 BARD1 BAZ1A BBS2 BBS4 BBS9 BCAS3 BCKDHB BDNF BICD2 BIVM BLM BLOC1S5 BMP4 BMP6 BMPR1A
BOLA2-SMG1P6 BORCS5 BPHL BRCA1 BRD3 BRD7 BRI3BP BTBD3 BTF3L4 BTN3A2 BTRC BUB1 BUB1B C17orf75 C19orf44 C1GALT1C1 C1orf115 C1orf21 C1orf226 C2orf68 C2orf69 C3orf18 C5orf15 C5orf63 C6orf120
CABIN1 CADPS2 CALCOCO1 CALM2 CAMK2D CAMK2G CAMTA2 CAPRIN2 CARMIL1 CARNMT1 CARS2 CASC3 CASD1 CASP2 CASP9 CASTOR1 CBR4 CBX1 CC2D2A CCBE1 CCDC14 CCDC32 CCDC57 CCDC85A CCDC88C
CCDC91 CCN2 CCNA2 CCNB1 CCNB2 CCND1 CCNE1 CCNF CCNI CCNY CD200 CD274 CD302 CD59 CD9 CD99L2 CDC25C CDC42BPB CDC42EP3 CDC7 CDCA2 CDCA3 CDCA8 CDH11 CDH2
CDIN1 CDK1 CDK17 CDK8 CDKN3 CDON CENPA CENPI CENPO CEP192 CEP250 CEP41 CEP55 CEP70 CEP83 CETN3 CFAP418 CFL2 CHD1L CHD3 CHEK1 CHEK2 CHIC1 CHRAC1 CHURC1-FNTB
CIB2 CKAP2 CKAP2L CKLF CKS1B CLDN1 CLDN11 CLEC14A CLEC16A CLHC1 CLIP3 CLMP CLPB CLTCL1 CMC2 CMC4 CMIP CNTN3 CNTNAP3B CNTRL COG4 COL5A1 COL5A2 COL6A1 COMMD2
COPG2 COPS4 COQ5 COQ9 CORO1C COX15 CPA4 CPPED1 CPQ CPSF3 CREBL2 CRKL CROT CRYZ CRYZL1 CSE1L CSTF2T CTBP2 CTC1 CTCF CTDSPL CTIF CTNNA1 CTNND1 CTPS1
CTPS2 CUL7 CUL9 CYB5B CYFIP1 CYFIP2 CYP51A1 CYRIB DAPK1 DARS1 DARS2 DCAF11 DCAF6 DCAF7 DCAF8 DCBLD1 DCBLD2 DCTD DDAH1 DDB1 DDHD2 DDX11 DDX42 DDX47 DECR1
DENND1A DENND2D DENND3 DEPDC1 DEPDC1B DEPDC5 DGCR2 DGLUCY DHCR24 DHDDS DHRS12 DHX57 DHX9 DIAPH1 DIAPH3 DIS3L DIS3L2 DKK1 DLG1 DLGAP5 DNA2 DNAAF11 DNAAF5 DNAAF9 DNAJC15
DNAJC18 DNAJC19 DNASE1 DNM1L DNMT3A DOCK1 DOCK7 DOCK9 DONSON DOP1B DPAGT1 DPH6 DRAM1 DRAM2 DROSHA DSN1 DTD1 DTD2 DTNB DUSP18 DUSP22 DUSP3 DYNC1I2 DYNC2LI1 DZIP1
DZIP3 EARS2 ECD ECHDC1 ECI2 ECT2 EDN1 EEF2K EFHC1 EFTUD2 EGLN1 EHD4 EHHADH EHMT1 EID1 EIF2AK1 EIF2S3 EIF4G3 ELMO1 ELOVL1 ELOVL5 ELOVL6 ELP3 ELP4 EMC2
EMG1 ENDOD1 ENHO ENOSF1 ENOX2 ENSA ENTPD4 EPAS1 EPB41L1 EPB41L2 EPB41L3 EPN2 EPS15 EPS8L2 ERAL1 ERAP2 ERCC6 ERG ERI1 ERLEC1 ERLIN2 ESD ESPL1 ETFDH ETV1
ETV6 EVA1C EVL EXD2 EXOC2 EXOC4 EXOC6 EXOC6B EXOC7 EXOSC2 EXT1 EXT2 EXTL2 EZH1 EZR FAABTP FAF1 FAIM FAM111A FAM117B FAM120A FAM120C FAM168A FAM171A1 FAM177A1
FAM193A FAM20B FAN1 FANCC FANCI FAR2 FARP1 FARS2 FARSB FBH1 FBXL17 FBXL2 FBXL5 FBXO3 FBXO42 FBXO5 FBXW2 FCHSD2 FDFT1 FEZ2 FGF13 FGGY FGL2 FIG4 FIRRM
FKBP15 FKBP5 FKBP7 FKBP9 FMC1-LUC7L2 FMNL2 FNBP1 FNBP1L FNTA FOCAD FOSL2 FOXM1 FRMD4A FSBP FSTL1 FTO FUCA1 FUT8 GALC GALNT11 GANC GART GBP1 GBP2 GCFC2
GDF7 GEMIN5 GEN1 GET1 GFM1 GIMAP2 GIMAP7 GINM1 GINS1 GJA5 GJD3 GK5 GKAP1 GLG1 GLIPR1 GLT8D1 GM2A GMPR2 GMPS GNA12 GNA14 GNAI1 GNB1 GNB1L GNB4
GNG10 GNL3L GNPAT GOLGA1 GOT2 GPHN GPRC5A GPRC5B GPSM2 GRAMD4 GRB10 GRID1 GRK3 GSTA4 GSTM3 GTF2F2 GTF2I GTF3C1 GTSE1 H2AC6 H2AZ2 H6PD HACD3 HADH HAS3
HBS1L HDAC4 HDAC6 HDDC2 HDHD2 HEATR3 HERC4 HFE HGSNAT HHIPL1 HIBADH HIBCH HIF1AN HIGD1A HILPDA HJURP HLCS HMGB1 HMGCS1 HMGXB4 HNRNPL HNRNPLL HNRNPR HNRNPU HOOK2
HRCT1 HSD17B12 HSD17B4 HTATSF1 HTR1D IAH1 IARS1 IARS2 ICA1L ICE2 IFT122 IFT140 IFT54 IFT80 IFT88 IGF2BP2 IKBKE IL1R1 IL1RAP IL33R IMPACT INPP5A INPP5B INPP5D INPP5F
INSIG2 INSR INTS3 INTS9 IPO11 IPO9 IQGAP3 IRAK1BP1 ISCA1 ISCA2 ITGA3 ITGA4 ITGB3BP ITGB4 ITM2A ITSN1 IVD IVNS1ABP IWS1 JADE1 JAK3 JPT2 JRK KANK1 KANK2
KANSL3 KAT14 KAT2B KATNA1 KATNAL1 KATNIP KBTBD3 KCNAB1 KCTD12 KCTD21 KDM1A KDM4C KIAA0319L KIF11 KIF13B KIF16B KIF18A KIF18B KIF20A KIF22 KIF23 KIF24 KIF2A KIF2C KIF3A
KIF3B KIF4A KIFAP3 KIFC1 KLC1 KLF9 KLHDC2 KLHL13 KLHL22 KLHL27 KLHL3 KLHL4 KLHL5 KLHL9 KNL1 KNOP1 KNSTRN KNTC1 KPNA2 KPNB1 KREMEN1 KRT80 KRTAP11-1 KSR1 KYAT3
LANCL1 LARS1 LARS2 LDAH LDHA LDHD LDLR LGALS3BP LGR4 LHFPL2 LHFPL6 LIMA1 LIX1L LMBR1 LMBRD1 LMF1 LMNB1 LMO7 LPCAT3 LRCH3 LRIG3 LRP11 LRP5 LRRC17 LRRC20
LRRC28 LTA4H LTBP1 LXN LYPLAL1 LYRM2 MAD2L1 MAGED4 MANSC1 MAOA MAP2K5 MAP3K4 MAP3K5 MAP4 MAPDA MAPK14 MAPK9 MAPKAP1 MAPRE2 MARCHF4 MARCKS MASTL MAT2A MB21D2 MBLAC2
MBTPS1 MBTPS2 MCCC1 MCCC2 MCL1 MCM10 MCM6 MCTP1 MED20 MEIS1 MEIS2 MELK MEMO1 MEST METAP1 METTL15 METTL21A METTL8 MFAP2 MFN1 MFN2 MFSD8 MGARP MGAT4A MICU1
MID2 MINDY3 MIOS MIPEP MLLT6 MMAB MMS19 MNAT1 MORN4 MPC2 MPHOSPH9 MPPE1 MPZL3 MRPL3 MRPL35 MRPL50 MRPS27 MRPS33 MRPS35 MSANTD3 MSH3 MSH6 MSMO1 MTA3 MTAP
MTCH2 MTCL1 MTFR1L MTHFD1 MTHFD1L MTIF3 MTMR12 MTSS1 MTUS1 MVB12B MYC MYCBP MYCBP2 MYH10 MYH9 MYO18A MYO1E MYRIP NAA15 NAAA NACC2 NAE1 NAGA NAPEPLD NASP
NAV1 NBPF10 NBPF8 NBR1 NCAPD2 NCAPG NCAPG2 NCAPH NCK1 NCSTN NDC1 NDC80 NDE1 NDFIP2 NDN NDRG3 NDUFS1 NEK2 NEK4 NEK6 NEK7 NEK8 NFATC2IP NFU1 NIF3L1
NIPSNAP1 NIPSNAP2 NIPSNAP3A NLK NLN NLRP1 NME7 NMT1 NNMT NOC3L NOL10 NOL9 NOMO1 NOVA1 NPEPPS NPRL2 NR2F1 NRDC NREP NRG1 NSD2 NSF NSUN4 NT5DC1 NUDCD1
NUDCD3 NUDT12 NUDT7 NUF2 NUMA1 NUP160 NUP205 NUP62 NUP88 NUSAP1 NYNRIN OGDH OGT OMA1 OPA3 OPRL1 OSBPL1A OSBPL3 OSCP1 OTUD7A PACRGL PACS1 PAFAH2 PAICS PALMD
PAPSS2 PARD3 PARG PARN PARP1 PARP16 PARP4 PARP9 PARPBP PARVA PATJ PATZ1 PBK PBX1 PBX2 PBX3 PCCB PCDH10 PCDH7 PCDHB14 PCDHB5 PCDHGA2 PCED1B PCMTD2 PCOLCE2
PDCD11 PDE12 PDE3A PDE5A PDGFB PDGFC PDS5B PEX11B PEX19 PEX2 PEX7 PFDN1 PFN2 PGPEP1 PGRMC2 PHF19 PHKA1 PHKA2 PHKB PHLPP1 PHTF1 PI4K2B PIGM PIGO PIGU
PIK3R3 PIP4K2B PIR PITPNM3 PKP2 PKP4 PLA2G12A PLA2G4A PLEK2 PLEKHG2 PLGRKT PLPP1 PLPP6 PLS1 PLSCR4 PLXNA1 PLXND1 PM20D1 PMS1 PNMA8A PNPO PNPT1 POC1A POFUT1 POGLUT2
POGLUT3 POLA2 POLD3 POLK POLR1A POLR1B POLR2J3 POLR3B POLR3G POMGNT1 PPA2 PPIL1 PPIL2 PPIP5K2 PPM1H PPP1R13B PPP1R21 PPP2R1B PPP2R3C PPP2R5D PPP3CA PPP3CB PPP4R1 PPT1 PRC1
PRDX3 PRELP PRG2 PRICKLE1 PRIM2 PRKAA1 PRKAG2 PRKCH PRKCSH PRKD1 PRMT6 PRNP PRORP PRPSAP2 PRR11 PRSS23 PRTFDC1 PRUNE2 PSMD5 PSRC1 PTCD3 PTGER4 PTGFR PTGR3 PTK2
PTK2B PTPN1 PTPN21 PTPN3 PTPN9 PTPRJ PUM3 PUS10 PUS7 QRICH1 QTMAN R3HDM2 RAB10 RAB11A RAB14 RAB27A RAB3GAP1 RABGAP1L RACGAP1 RAD51 RAD51AP1 RAD51B RAD51C RAD51D RALGPS1
RANBP6 RAP1GDS1 RARB RASA3 RB1 RBBP4 RBBP7 RBBP8 RBBP9 RBFOX2 RBM19 RBM5 RBMS3 RDH11 RECK RELCH REXO5 RFTN1 RFX5 RGPD1 RGS4 RHBDD1 RHOB RHOT1 RIOX2
RMDN1 RNASE6 RNASEH1 RNF103-CHMP3 RNF121 RNF144B RNF170 RNF20 RNF214 RNGTT RPE RPS6KA2 RPTOR RRAS2 RRM1 RRM2 RRP15 RSBN1L RSPH3 RSU1 RTL10 RTL6 RTN4IP1 RTTN RWDD2B
RYK S100PBP SAMHD1 SANBR SASS6 SBF2 SCAMP1 SCARA3 SCCPDH SCD SCD5 SCFD2 SCGB1D1 SCLT1 SCMH1 SCML2 SCOC SCRN3 SDC3 SEC14L1 SEC14L3 SEC22C SEC24C SECISBP2 SEH1L
SEMA3C SEMA4F SENP3 SENP7 SENP8 SEPTIN2 SEPTIN6 SEPTIN8 SERINC3 SERPINB9 SETDB1 SETDB2 SF3B3 SFXN4 SGK1 SGPL1 SH3BP4 SH3KBP1 SH3RF3 SH3YL1 SHC3 SHISA3 SHLD2 SHROOM2 SIN3A
SINHCAF SIPA1L1 SIRT3 SIRT5 SKA2 SKAP2 SKIC8 SLC11A2 SLC16A1 SLC16A12 SLC16A2 SLC20A2 SLC25A12 SLC25A13 SLC25A15 SLC25A2 SLC25A20 SLC25A24 SLC25A26 SLC25A37 SLC25A40 SLC30A4 SLC30A9 SLC33A1 SLC35A4
SLC35D2 SLC35E2B SLC35F2 SLC39A11 SLC40A1 SLC41A3 SLC66A3 SLC7A14 SLC9A7 SLIT3 SMAD3 SMARCA1 SMARCA4 SMARCAL1 SMARCC2 SMC1A SMC6 SMG6 SMIM45 SMOX SMURF2 SMYD2 SNAPIN SNPH SNX12
SNX14 SNX6 SNX7 SOAT2 SOX4 SOX7 SP140L SP8 SPAAR SPAG5 SPATA6 SPATS2 SPC24 SPC25 SPDL1 SPECC1L SPIDR SPIN4 SPRY2 SQLE SRBD1 SRGAP2 SRI SRPK1 SSBP2
SSX2IP ST6GAL1 STARD4 STAT2 STAU1 STAU2 STIL STIM1 STK24 STK39 STMN1 STMP1 STN1 STRADA STRN3 STX17 STX2 STYK1 SUCLA2 SUCLG2 SUFU SUGP2 SUOX SUPT3H SUSD1
SUSD2 SUV39H1 SVBP SVIP SYCP2 SYNCRIP SYNGAP1 SYNGR1 SYNJ2 SYT12 TAB1 TADA2A TAF1B TAF5 TAF9B TAL1 TANC1 TANGO6 TARBP1 TASP1 TATDN2 TATDN3 TBC1D1 TBC1D16 TBC1D24
TBC1D2B TBC1D31 TBC1D3D TBC1D5 TBC1D9B TBCD TBCK TBL1X TCAF2 TCAIM TCEANC2 TCERG1 TCF7L2 TCP11L1 TCTN2 TCTN3 TDP1 TDRD3 TDRD7 TDRKH TEAD4 TECPR2 TEX2 TFB1M TFCP2
TFDP2 TGFB2 TGFBI TGFBR2 TGFBR3 TGIF2 THADA THAP8 THBD THBS1 THBS2 THRA THUMPD3 TIA1 TIMELESS TIMP2 TJP2 TK2 TM7SF3 TMA16 TMBIM4 TMBIM6 TMCO4 TMEM106C TMEM135
TMEM164 TMEM168 TMEM254 TMEM35A TMEM53 TMEM60 TMEM62 TMEM63A TMEM87B TMEM8B TMLHE TMPO TMT1A TMTC1 TMTC4 TNFRSF21 TNIK TNS2 TNS3 TOM1L1 TOM1L2 TOMM40L TOMM6 TOP1 TOX
TP53BP1 TPK1 TPM1 TPX2 TRAK1 TRAPPC9 TRDMT1 TRIB2 TRIM37 TRIM44 TRIM59 TRIM6-TRIM34 TRIM69 TRIQK TRMT1L TRMT2B TRMT61B TROAP TRPC4AP TSEN2 TSLIG3A TSLIG3B TSPAN33 TSTD2 TTC23
TTC27 TTC7B TTF2 TTI1 TTLL11 TTPAL TUBA1A TUBB TUT4 TXNIP TXNRD3 UAP1 UBA1 UBA3 UBA5 UBE2E2 UBE2Q2 UBE2T UBE2V2 UBE4B UBIAD1 UBR7 UCHL5 UCK2 UFSP2
UGP2 UHRF2 UIMC1 ULK2 UMAD1 UMPS UNC13B URB1 URB2 URGCP-MRPS24 URI1 USP25 USP28 USP40 USP48 USP53 USP54 UTP20 UVRAG VAV2 VCL VDAC3 VEPH1 VEZT VGLL4
VIPAS39 VKORC1L1 VMA21 VOPP1 VPS26B VPS35L VPS36 VPS45 VPS52 VPS54 VWA8 WARS2 WDFY1 WDFY2 WDR11 WDR12 WDR27 WDR3 WDR35 WDR41 WDR48 WDR59 WDR6 WDR62 WDR7
WDR70 WDR76 WDSUB1 WDTC1 WEE1 WIPI1 WNT2B XPO5 XPO7 XPR1 XRCC1 XRCC5 XRN2 XXYLT1 YAP1 YTHDC2 YWHAB YWHAE YWHAQ ZBED11 ZBTB25 ZBTB4 ZBTB42 ZBTB8A ZC3H7B
ZC4H2 ZDHHC2 ZDHHC3 ZFPM2 ZHX1 ZHX3 ZMAT1 ZMYM3 ZNF185 ZNF22 ZNF25 ZNF260 ZNF280D ZNF33B ZNF346 ZNF512 ZNF512B ZNF544 ZNF558 ZNF592 ZNF641 ZNF678 ZNF772 ZNF839 ZNG1A
ZSCAN2 ZWILCH

Down-regulated or lower (885):
OTUD1 HSPA8 STX5 PLD6 PKM CBX4 GABARAPL1 CTSL TCF7L1 SPHK1 HSPE1 TIMP3 ADIPOR1 CD109 SH3BP5 ITGA10 FAXC TOP3A PSMC1 AIF1L GPATCH3 ZFTA ZNF101 CEACAM21 TNFRSF10A
STAT5A BRF2 HIKESHI PTGES3 ETS2 TTC4 GAA PALD1 NCS1 CTHRC1 TLK2 NAGS PITRM1 ZNF843 BTG2 ZNF703 ICAM1 CDR2 MEF2D MMP2 CCNA1 ITPRIP PPP1R18 GNPDA1 TACC2
SUPT5H SPECC1 CARD11 GPR15LG RSRC2 RETREG3 ASNS EIF2B2 CEBPE PSMC2 ARSH ASGR1 HSPA14 HYOU1 CIRSR OSER1 RCAN1 OLFM2 OAF ARRDC2 RASSF4 SMOC2 TOB2 JMJD6 SNX3
RIPOR1 ATP6V0B TIMM17A SLU7 ALOX12 CENPU MAPKBP1 YJEFN3 BCL11B TEX10 ZIC4 GDF9 WARS1 ZNF211 ADGRF4 COASY UTY SPMIP6 MED9 SYF2 DYNLL2 PLCD1 PTK7 DIABLO CHERP
EIF2AK3 DNMT3L PMAIP1 TSHZ3 PAX9 MAP3K14 KCMF1 GCLC CMYA5 ATP6V1B2 RSRP1 HCLS1 DHH ZNF90 SSX1 SNX9 SLC10A6 UBTF FZD7 TACSTD2 GXYLT2 PCSK1 ZNF823 PANK2 STIP1
GASK1B CANX ABHD4 GPCPD1 LAMP3 PANX1 ZFYVE1 HPS1 EFNB1 RNF24 ZNF44 ALDH2 SPATA22 MYO1B NHERF1 FBXO45 ELF3 GCNT2 CNNM4 REXO2 PRDX5 CTSD HOXA7 SPACA3 RAB21
UBALD2 NDEL1 MANF THAP10 FGFR1 LTA HSP90AA1 MAX MSH4 TAMALIN GPX3 TNPO3 ZFYVE27 FABP4 LONP1 THBS4 FGF16 HLA-A MINPP1 MCIDAS KHDC4 KLHL21 RAB6D ZNF778 MROH6
AXIN2 TUFT1 ZNF251 MAP1LC3B HLA-B OSBP SUPT6H CLEC1B RTL5 TERF2 DHX38 LAPTM4B HMGB2 POLR2A MLLT11 TMED7-TICAM2 KCNK1 ZNF384 GRIK5 SNAP91 CSRNP2 CP HPSE SLC25A33 MTCH1
MRPL49 TRIM25 DNAJB11 CCRL2 ZNF596 HOXA11 CRIPT BRD2 PIP4K2C PSAT1 DACT3 SLC2A3 PTGR1 SART3 PDIA4 BTG1 KRCC1 GSTM1 RNF4 MAD2L1BP KCTD10 EIF1B ZNF682 ZSCAN12 PFKFB3
SLC38A7 ROBO1 NUDT16 NIBAN1 ARHGAP27 ZNF740 METAP2 EMILIN1 RNF185 ATP6V1H TCEAL9 ATP6V1E1 ZNF473 MCOLN1 GPIHBP1 SPSB1 ELF4 ARHGEF40 GH1 ZNF622 EIF1 CCDC80 COL4A1 ADGRG1 ESM1
NXF1 RAB35 ZNF669 SNAPC1 LAMC2 MAGOHB CLCN7 RNASE7 BACE2 FZD5 PRDM8 CHSY3 RORB NOMO3 CD34 COPG1 GCC1 HSPA2 ZFY ISM1 PSMD7 SRP68 PCDH1 IL1A SERP1
OSTN TBC1D15 GADD45A SPINDOC SLC35G5 NOTCH1 POM121 UBE2QL1 SULT1C4 C17orf67 SACK1G ADM ADM2 TRIM16 PLEKHO2 HES7 ESR1 GPR173 CYP2S1 VPS37B SCAF4 FGFR3 SELENOS GRPEL2 CHST15
ZNF662 FBXO10 CGAS DNAJC3 SLCO2A1 COLEC11 FAM168B MED31 RORA GRSF1 MAMDC2 CHAC1 TNFSF9 SLFN11 TUBE1 UBE2O COL13A1 ZBTB17 PRKD2 PMEPA1 ARHGAP9 POLR2H PELI3 MS4A6A GIPC2
DVL3 PDIA3 UAP1L1 LCP2 POU6F1 HMGN4 PRMT2IP SDC4 FUT1 SPATA2 NDRG1 PIP4P1 NFKBIZ KITLG POM121C DIPK2A BRD1 SLC30A1 NUPR1 ZNF350 EMCN PSMD2 ZNF398 DDIT3 ANKRD10
NOL6 JAM3 MKX MICB MUL1 APOD SIRT1 WSCD1 TPRG1L IRX4 USP38 LEFTY1 FHAD1 ZFAND5 BCL6B XBP1 UBE2Q1 INTS12 USP36 PPM1D TFPI2 ZNF646 TRA2B ZNF419 DDX3Y
IDS DAGLB SDE2 EIF2S2 ATP1B3 PLXNA3 CYP19A1 SIRPA TCP1 PLPP2 GRIN2D GORASP2 MSL3B JDP2 KLRG2 PRICKLE3 CNGA3 SRXN1 CS NUDC CCNK SSX4 ZSCAN18 TUBA4A HSPA9
MYLK LCT RAD9A GOLT1A MMADHC TXNL1 CLN8 PPID PLEKHF2 DCAF12 XPC FBRS CEBPB INTS14 DUSP4 CD40 IL27 CNEP1R1 SLC6A6 DAB2IP CPXM2 DR1 RAB32 ASIC3 CALR
ZNF700 COL27A1 MRPL18 SERPINH1 FRMD3 DIS3 MDK REM1 RSPO2 TNFRSF10D MRPL44 AHSG SHC2 BGN SLC7A5 RELT MEX3B AP5Z1 FAF2 TFIP11 PER3 TLE3 SP2 OSGIN2 ZNF317
SNRPB2 FA2H MBD1 TM4SF18 FAM89A MGP NCOR2 BICDL1 EPHB2 TREML4 PLA2G4C ACE SPDYA PTER ZBTB39 SIX4 NRROS HSP90AB1 TP53INP2 YTHDC1 DNHD1 CYTL1 CXCL6 SUSD5 MED30
RPS4Y1 KBTBD8 NOTCH4 BCL10 HECA HBA2 ZNF274 TDP2 CCDC174 ANKRD49 SLC3A2 CCT4 USP9Y ZNF79 DNAJB9 SRP14 CD163L1 C11orf97 PSMD14 TMEM95 MAPK8 GPR25 TNFAIP2 GDE1 RNF141
MOSPD1 LARP6 ZNF140 ACVR1 RNF145 CFAP57 PLPBP CDPF1 FOSL1 ZNF222 RSL24D1 SULF2 RABGGTB PER1 FATE1 SPNS2 POU3F1 C1orf54 CBR3 DRC5 PPY SLC9A1 MPP4 CRY2 CNTNAP1
RMC1 CARS1 TARS1 FGF11 HSP90B1 CCM2L HOXA9 MARCHF5 KRTAP5-2 CRYBG1 NAB2 COL1A2 C3orf52 ELOVL4 SLC39A14 WBP2 IP6K1 WDR38 BLOC1S2 HLX SLC25A25 DNAJB6 PTH2R CCDC63 RPN1
IL4I1 IST1 DNAJA2 ZNF738 BCL6 FOXRED2 SLC6A8 ARX PPARD IGFBP2 GARIN4 SLC12A8 GSTT1 LRRC59 FTL PEG10 SMOX PLRG1 SLC12A7 SRC SYVN1 CSF1 ARHGAP25 ATF4 HSPA13
ACBD3 TOB1 SCAMP5 NOCT CATSPERD PTGS1 CXCL3 PI4K2A JUP CHRNE CDK5RAP1 PLEKHM1 TDRD9 NKX3-1 C6orf89 MAP3K12 ZSWIM8 TFRC FKBP4 DYSF RNF19B CLSTN1 PIM2 KAT7 BNIP5
ITGBL1 DRD5 NID2 ZNF697 IFRD1 KLHL25 FICD SHANK3 PLEKHO1 WDR81 KCNJ2 SMU1 PLPP7 TSKU SLC25A44 DOCK6 MYH7B TSPAN18 SBSN NFIL3 FAM53C ZNF415 AARS1 CACYBP RASSF2
VPS11 TBP FLT4 ANKRD37 TRIB3 UCMA PGF VWCE HINFP SMG8 BAHD1 RGMB BTG3 TMEM200C ZNF746 BARX1 GDF15 TSC22D1 CTSK SLC43A2 SERPINE1 GPAM SCYL1 NRP2 PDHX
SRF PSMD12 SQSTM1 SLC1A4 C1S HSD17B4 MACO1 ZKSCAN2 YPEL5 GARS1 NKX2-5 NETO2 DYRK3 RCC1 NAT8 FAM81B TMED2 ADAT3 PSMB1 CPT1C IRF6 ALAS1 RUSC2 WHAMM SURF4
CDK7 MTSS2 ASB5 CCNG2 MED15 C2CD4B SERTAD1 KDSR FBXO47 TEX26 EPOR AKIRIN2 RIOK2 PRNP ZNF486 ROBO4 NPC1 RAB7A SESN2 KLHL28 ARHGAP17 EIF5 EPHA8 GPR176 SYNM
CXCL1 SLC25A21 ATOSB SARAF ANTXR2 SLC41A1 CASP3 SDR42E1 GHITM SMIM41 LRRC8A ANGPTL2 CXCL10 RBM14-RBM4 AHSA1 EAF1 EIF1AD FREM3 UROC1 L3MBTL1 PLAUR USHBP1 SLC36A1 PGBD2 RPP25
ATP1B1 MLKL KISS1R ZIC1 CRY1 GPC1 HAPLN3 CASP4 CHORDC1 TMEM140 WHRN RNF103 MAP2K3 TSC22D3 TPD52L2 FABP5 ZNF433 SEMA3G ZNF728 ZFPM1 RAMP2 SLC44A2 MEDAG ABCB6 BHLHE40
ATP2A2 HLA-DPA1 SIAH2 CDKN1C SKI VWF PPP2CA CTSB RFPL3 GALNT1 YRDC PDZK1 ZNF777 PLIN2 DIPK2B CHKA MAFK KCTD5 DPEP1 DSE SELENOK TRAF4 NUDT11 MTHFD2 CCDC59
STC2 HERPUD1 EMP1 DOK2 EEIG1 MED26 RHEB MBD6 IL3RA MAML1 FBXO32 GCLM HMGXB3 MATK MAFG CD68 MASP2 MON1B HDAC5 TXNL4B ADGRF5 PSMC6 CLDN15 HSPD1 STX6
LGR6 TLCD2 TSPAN11 CLCN2 AJUBA DEDD2 UBB IGFALS TENT4B TRIM26 FBLN7 ZSCAN4 MKRN1 ANKRD34B TRA2A SPX SAMD4B APLN DVL2 ZNF483 TP53I11 AKR1C1 ADPRM ZNF761 ARL4D
CYYR1 PLEKHB2 ATP6V1G1 ZNF442 HLA-DRB1 CBLL1 BCL2L11 MRPL47 ZNF85 DKK3 SLC22A15 MAB21L2 SHISA2 TPBG INKA2 PVR IL32 SLC38A5 LAD1 MED19 VEGFA CRNKL1 CDC6 GLUL IL17F
DNAJA1 QPCT PSD2 SCN5A TES RBM22 MAPK13 TMEM200B NOMO2 CFAP70 PHGDH DNTTIP2 SLC38A1 TMEM255A FOXL2 NRBF2 NFKB2 IFT20 POLR2C PARP12 GNG11 METAP1 KLHL6 F2RL2 EPHX1
MCAM GPR157 HSPA5 WNT7B EFNB2 LGALS8 BCL9L AADAC INA RPL9
